A549 FULVESTRANT 1ΜM 24H
Homo sapiens, Enrichr library Sciplex Drug Perturbation Signatures 2025

Set type: genes differentially expressed after treatment with a drug or compound
Resource: https://jaspar.elixir.no/

Up-regulated or higher (498):
TCF20 CARMIL1 OSBPL8 SLC33A1 ZNFX1 BICD1 PTPRM RTTN MED13L AFG2A SLC39A9 IPO5 KPNA6 KIF18B ANP32A DLG1 RAB10 DNAJB14 XPO1 KANSL1 NUDCD3 WAPL CMSS1 ENO1 CCND3
SRPK1 TRIM66 NRG1 NDUFAF6 IFT54 DENND1A RPL7 HECTD4 MYOF SEMA3C DHRS3 CPT1A TKT CXXC5 TAOK3 XPOT LDHB AKR1C1 TPR MTFMT QTMAN SSX2IP EVI5 CLTC ANXA11
PPA2 CALU WWP2 ARHGAP18 SNF8 RPL8 KYAT1 ROBO1 SLC7A5 CENPF SLF2 MESD UBE2S ZFR NUP205 ANK2 KIF20B RAD18 KAT6A CCT4 RPL18A FOXM1 NPEPPS AKR1C3 ETF1
XRCC4 RESF1 VGLL4 ATG7 CACNB4 NFATC2IP PLEKHA1 TACR1 SMG6 TACC1 CTBP2 SMC4 NOP58 FBXO17 MASTL FLVCR1 GPBP1 GAPDH TUBGCP3 EEF2 GCLC NEDD4L EIF4B PPP1R12A TMSB10
FTL RRP7A PMS1 USP54 PSPC1 RAD23B SF3B3 CCNJL DNAJC24 ANKRD11 HERC4 RPL10A EMSY ATL2 PLXNA2 ALS2 MRPS18B NFIA ITCH FAF2 SDHA CERS6 CAPZB SCFD2 CPEB2
PLD5 TMEM120B HOMER1 MFHAS1 FANCC RASSF3 KCNQ5 WDFY3 COA1 SMG7 BRCA2 PBX1 MKI67 RHOT1 SLIT3 MPG BORCS5 IPO11 MSH2 KYNU FNBP4 UBE2Z IMMP2L UBTF MRPL51
ANXA1 NEBL PLK1 RNF157 GNPDA1 NSMCE2 BRMS1L PTRH2 DDHD1 TMCC1 CUX1 DIAPH3 THRAP3 BPTF TRIM44 WDPCP SEPTIN9 PHACTR2 LRP6 MUSK SSH2 REL SRPK2 NUDC TRIM33
TIPIN TJP1 SMC5 LAMC1 HSPD1 KRT18 FADS2 RABL6 YLPM1 RASAL2 SLC2A6 MGST1 DAPK1 MTIF2 MDN1 ATAD5 OSBPL10 HERC2 CCT2 RANBP2 PSMD1 SNRPB UBE3C PPM1G ARID2
PROSER2 DSCAML1 ASPM PITPNM2 NRIP1 NAMPT PSME3IP1 B4GALT5 STXBP1 TRA2A MGST3 SCLT1 PHF14 TCOF1 ANXA2 SPIDR TRMU PTPRK NUBPL RHBDF2 DEK MTRR PKM RAVER2 DOCK1
SND1 BICD2 LNPEP CFDP1 TCF7L2 SRRM1 DHX15 EIF3A DNAJC7 DDX24 SMYD3 ZNF124 LARP1 HNRNPC PPDPF TAC4 FBXW8 GPATCH4 SAMHD1 SEMA4B ACTN4 NUP160 RAD54L2 MMS22L PCSK7
TEAD1 FAF1 RPL29 AZIN1 FBXO28 FAT1 ITPRID2 THADA MICU1 FAM13A NXN DCLK2 USP34 MTREX RAD51B ALDH3A1 PSMD5 UPF2 YEATS2 HSPA8 SMAD3 ZZEF1 RABGAP1L PIBF1 GTF2IRD1
ARL8B PRKDC PTMS PMEPA1 ACACA PRPF31 PRKAR2A KPNB1 MAP4 PARD3 CEMIP2 STK4 PLOD1 TNFAIP8 PPP3CA INF2 RSL1D1 TPX2 RAPGEF1 CARNMT1 RBM33 RPS20 DTL NUP153 RBM47
SPECC1 ALDH1A1 SLC2A13 INPP5F FOXP1 PMVK SYT1 LLGL2 EHBP1 CYP4F3 KRT8 RGS3 KATNBL1 EGLN1 RPS6KC1 DCAF1 KIF2A MARCHF7 ARHGAP11B RBMS2 AGPS UBE2E2 LMNA PGAP1 WDHD1
TOP2A SLC1A5 DGKG PRPF39 LPIN1 ETFA CACNA2D1 TMPO SNRNP70 MOSMO PPP2R1A CDYL NDUFAF5 KIAA0753 APTX XRN2 ADD3 CCND1 ZNF704 UBE2G1 TGFB2 AHCY CLIP1 SLF1 UQCRC1
NFIB NFX1 KMT2C KIF22 ABHD3 HORMAD1 MAP3K5 SIL1 PSMA7 PTK2 IGF1R CCDC138 ERI3 LDLR NAT10 EXT1 VEZF1 SFXN5 SBF2 CMIP RPTOR UIMC1 SRFBP1 METTL2A TANGO6
SH3RF2 LATS2 CEP112 POLR1A HUWE1 CLASP1 PPM1H NCAPD2 YY1AP1 CSE1L CLASP2 KRT81 MB21D2 MGME1 TRAPPC9 MDM4 RPL27 RPS5 LRBA MED12 CDC50A SETX IPO9 TNFRSF1A TAF15
CHCHD3 TASOR2 TNPO1 NSD3 ZNF281 EPRS1 BRCA1 BCL2L2 MCM4 POLA1 JAK1 ERLIN1 MACF1 PKP4 PDE4D DYNC1LI2 SLC6A6 SMIM44 GTF3C2 RMND1 HAVCR1 BAZ1B RABEP2 RPL32 SETD5
RRBP1 ARL4C CTCF WWOX COX8A HINT1 FBXO34 MSH3 GTF3C1 TOM1L2 EIF4G1 TBC1D5 MCPH1 ARHGEF12 BIN3 TNPO2 GIT2 DDB1 DENND5B CENPP ACAD10 MINK1 MAML3 RABGAP1 KIF14
CHD7 PLEKHA6 UBL4A JPT1 HDAC8 BHLHE40 STX8 HIPK2 PHIP ST7L RSRC1 CAMSAP2 FLNB EREG WWTR1 PPIA RPS24 HSPA4 LIN54 PDS5B BTBD1 HAUS1 NR5A2 FLOT2 PDE8A
CANX AATF SKIC3 THEM4 KRT7 MPZL1 PLEC CARHSP1 ICE2 BRIP1 SRBD1 NELFB MTMR2 POLK PARN WDR62 VPS72 NUP107 KIF21A LDHA ASAP1 RFC3 CNIH1

Down-regulated or lower (499):
BMPR1A, RPL13A, ZFAND5, WIPF1, LAMB1, HIP1, IQGAP1, CLINT1, FOCAD, CRLS1, SEC24D, KANK1, ANP32B, SRGAP1, PELI2, MACO1, MPRIP, BLVRB, NRP1, FGG, TMEM131, AHCYL2, SIRT2, ALG13, PTGR1,
TCTN3, ATP9A, RPL12, REV3L, LARP4, RPS11, ACTN1, DOCK9, ARID4B, MAP3K20, TLE5, NTN4, GPCPD1, ITGB1, SNAP25, ACBD6, RICTOR, THOC2, TTC28, MLXIP, WSB1, ZC3H3, BCAS3, TBL1X, TBK1,
MGAT5, PPHLN1, SMAD2, MYO1B, SPTBN1, PTPN12, SLC38A2, PBRM1, PLCB4, SMURF2, FAM107B, TTC7A, SF3B1, GATAD2B, DNMBP, PPP1R12B, EFL1, NEMF, SLC39A6, PRKCSH, FGA, EIF4G3, ZCCHC7, MRPL13, XRCC6,
AFF1, PPME1, LRP10, CACNA1D, UBR1, HSPA9, UBA2, METTL16, FCGBP, CEBPZOS, HGSNAT, KIFC3, NR6A1, YWHAQ, SLC20A2, RAPH1, STIM1, AAGAB, TBC1D8, PPP4R3A, LURAP1L, EIF2AK4, ULK4, RGS17, ZNF331,
PACS1, ARFGEF1, MRTFA, TMEM87B, PCLAF, NUP214, PDE7B, RPS12, TANK, NIPBL, PHF20, YWHAZ, CEP290, FN1, PCDH9, MYCBP2, MSRB3, CNTNAP3B, EIF5B, CHD1, CA12, HS2ST1, ENSA, ZNF875, PHKB,
H6PD, CNTNAP3, SQSTM1, ACTG1, WDFY1, AGR2, ZNF367, RORA, NCOA7, ARHGAP17, OPHN1, RABEPK, FCHSD2, FGB, SURF4, SLC35F6, RIOK3, ARHGAP29, TMBIM6, RMND5A, CD99L2, TAOK1, SEPTIN6, ESYT2, NUFIP2,
BAIAP2L1, STK38, IGSF1, PFKP, RHPN2, CDK6, ALCAM, CABLES1, RPL23A, ATAD2, NR4A2, SERINC5, PRKCA, LPP, ATAD2B, CTNNA1, ROCK2, FZR1, UBE2R2, PDIA3, FUT8, RPS14, LINGO2, GPHN, TNFSF15,
ANXA4, PSEN1, NRP2, SOX4, PRKAR1B, GRAMD1B, OGA, SIPA1L3, PCNX4, PRKD2, CYP24A1, ITGB5, SPATS2, SNX25, SIN3A, PLAA, GFPT1, LARGE1, DCUN1D4, CAPNS1, ZFAND3, DCBLD2, LAMA5, GPRIN3, SLC38A1,
NQO1, GARRE1, TAF3, MEF2A, BRD3, TMEM156, TLK1, TNFRSF10B, MRPS27, CSTPP1, GANAB, YWHAE, THSD4, LRRFIP2, RACK1, PDCD4, CCDC47, CSGALNACT1, MAGI3, GOLM1, MUC5AC, WDR33, HSPA5, NCOR1, NECTIN2,
CD46, AUTS2, SESTD1, PCED1B, KCNT2, CNTN1, ANKIB1, RPS23, SKIL, TRIM56, CAPZA1, PRSS23, CP, PTGS2, HNRNPUL1, SLC12A2, DIPK1A, SNX27, COX7C, RALGAPB, UACA, RPL14, ZFYVE16, DNM1, EPS8,
HNRNPF, PAQR5, TUT4, GCLM, SCD, MARK3, ARHGAP21, ATXN3, KTN1, GEN1, DSG2, ATRX, H1-10, DLG5, SPG11, LTBP1, AKT3, ASCC3, CTSD, ABCC1, DNAJC1, WWC1, ELL2, MACROD2, STAT3,
USP3, PSME4, ABCB7, SCMH1, GOLGA4, TFPI, DDX27, PIK3C2A, DOCK4, DYRK1A, MAP1B, VPS13A, KDM3B, ITSN1, MTUS1, APPBP2, RPS16, CALD1, RDX, ANK3, IPO7, SMIM14, ARHGAP5, ERP44, ERC2,
MYO10, ELF3, MORF4L1, JMJD1C, PM20D1, UBC, PHYKPL, MCU, NONO, RPL28, LPGAT1, BSG, ATRN, MYO15B, TMEM245, ARHGEF28, PUM1, LIMCH1, HECTD1, MGLL, SMAD5, DYM, CLMN, ABCC4, RPS21,
DIP2B, MISP, SHLD1, RBM39, ANTXR1, FGD6, BEND7, CYB5B, GCNT3, PDLIM5, COPA, SMCHD1, AKAP13, RPS3, ZBTB20, SLC35B4, MAPK8, ELF2, SH3D19, SRP72, TP53, DST, EFNA5, CERT1, VASP,
KIAA0319L, EIF1, CREBBP, FAM177A1, NEDD4, AQR, PPP2R5E, MYADM, AKAP12, RPS17, SLC25A2, ZNF644, SLC22A3, SLC23A1, BMERB1, ATP5MC2, CST3, ABR, DDX18, PICALM, CHD8, RAB1A, SKP1, TPM4, AKAP11,
CYTH3, MFSD6, APBB2, ARID1B, MSI2, RNF130, CYRIB, MEGF9, ABCC3, PCM1, TGOLN2, GNB5, R3HDM1, ARIH1, GSK3B, PIGU, MLLT3, CUEDC1, TAPBP, PAPPA, TMOD3, PON2, FNDC3B, NUCB1, GPRC5A,
RPL18, SH3KBP1, TAX1BP1, RECQL, NCOA1, IREB2, DHX29, RPS8, RPS6, COQ10B, PAWR, PARD3B, TMEM51, NFAT5, YAP1, CBFA2T2, LRP12, ABL1, WDR44, SLC45A4, ST6GAL2, USP36, ETNK1, CCDC88A, WWP1,
TCF25, RPS18, ZNF207, SYNJ2, MAP3K14, NINL, RBMS1, FHL2, SGMS1, PRR14L, ZNF638, CD109, TRERF1, PATJ, CAB39, GSR, AVPI1, CRIM1, PCBD2, FYCO1, PDIA4, TNPO3, GRAMD1A, TGFBR2, KLHL24,
MAGI2, SNRNP200, SEZ6L2, HOMER2, SLC25A12, SOS1, LRMDA, YME1L1, PLPP1, BRAF, UBE2H, PHLPP1, FGD4, TFDP2, CFH, AXL, ATOSA, TANC2, AOPEP, REEP5, CLPX, ARSD, SFPQ, BIRC6, EML4,
LAMP2, RNF111, N4BP2L2, IRS2, TRIO, CNNM1, FBXW4, ARHGAP26, HRNR, MUC5B, CNNM2, PHF21A, DIAPH2, CLNS1A, SUPT6H, UTP6, IGFBP3, PTPRJ, MDM2, EVA1C, YWHAB, FOSL2, RPL30, ARHGAP1
